Etoposide-188 mg/kg in Corn Oil-Rat-Heart-5d
Rattus norvegicus, Enrichr library DrugMatrix

Set type: genes differentially expressed in rat or human cells and tissues after a compound
Resource: https://ntp.niehs.nih.gov/drugmatrix/

Up-regulated or higher (277):
Abcb10, Acaa2, Acacb, Acadvl, Acox1, Acsl1, Acss2, Adora3, Adprhl1, Auh, Akr1a1, Aldh6a1, Anapc5, Ankmy2, Anp32a, Anp32e, Apoe, Aqp7, Arl2bp, Atad1, Atp1b1, Atp5f1a, Atp5f1c, Atp5f1d, Atp5mc3,
Atp6v1h, Baat, Bag3, Bckdk, Bfar, Bud31, Bzw2, C10h17orf58, C1qc, Calm3, Canx, Casq2, Ccdc47, Ccl6, Ccni, Cd36, Cd63, Cdk19, Cep85, Cipc, Cisd1, Cisd2, Ckm, Clic2, Clpx,
Clu, Cox6a2, Cox8b, Cpd, Cpt1a, Cpt1b, Cpt2, Crat, Csrp3, Ctsd, Ctsf, Cxxc5, Cyp4b1, Dab2ip, Ddc, Ddit4l, Decr1, Dkk3, Dlc1, Dsp, Dus1l, Dusp7, Dync1li2, Efnb3, Efr3a,
Egln1, Eif4ebp1, Eif5, Etfb, Fgf1, Fhl1, Fitm2, Fth1, Fundc1, Fxr2, Gda, Ghdc, Gja1, Glod5, Glul, Gnb1, Got2, Gpcpd1, Gpihbp1, Gstp1, Hadh, Hadhb, Herpud1, Hipk2, Hmga2,
Hnrnpa1, Hprt1, Hrc, Hspa5, Hspb7, Htra3, Idh3g, Immt, Inhbe, Ip6k1, Irf2bpl, Irx4, Itga7, Itm2c, Ivd, Ivns1abp, Jade1, Junb, Kank1, Kat2b, Kcnk3, Klf15, Klf9, Lamp1, Laptm4b,
Ldb3, Lix1l, LOC494529, LOC690109, Lsm14a, Lzts2, Maf1, Marchf6, Mat2b, Mfn2, Mgst1, Mlycd, Mrfap1, Mrpl16, Mrps5, Mybpc3, Mylk3, Mypn, Nap1l4, Ndufa3, Ndufb11, Nedd4, Nfe2l1, Nfe2l2, Nisch,
Nlgn2, Nnt, Nop53, Npm1, Nptxr, Npy, Nr0b2, Nr1d2, Nudt4, Nudt7, Olig1, Pabir1, Pbld1, Pcbp1, Pcmtd2, Pde4dip, Pdk1, Pdk2, Pdk4, Pdlim5, Pdp1, Pdrg1, Pecr, Penk, Perp,
Pgap6, Pgrmc2, Pigu, Pln, Pmpca, Pnpla2, Pnrc1, Pnrc2, Pole4, Popdc2, Ppp1cb, Ppp2cb, Prickle1, Prodh1, Psenen, Psmc5, Psmd12, Psmd2, Tep1, Ptgr1, Ptgr2, Ptp4a3, Pyroxd2, Rab11b, Rab11fip5,
Rab29, Ramp2, Rbm39, Rere, Retsat, RGD1564906, Rhoa, Rhot1, Rnase4, Rnasek, Rnf10, Rpl6, Rps10, Rraga, Rtl8a, S100a9, Sccpdh, Scn7a, Scp2, Sec31a, Selenop, Selenow, Sesn1, Sf3b2, Sgcb,
Slc25a20, Slc40a1, Slc6a8, Sln, Snw1, Snx33, Sod1, Sorbs1, Sorbs2, Sptbn1, Srsf11, Srsf5, Ssr3, Stat3, Stmp1, Sts, Suclg1, Sult1a1, Dst, Sumo3, Tacr1, Tcp11l2, Thada, Tjp1, Tmed10,
Tmod1, Tmt1a, Tnni3, Tnrc6a, Tns1, Tpd52l1, Trim72, Tsc22d3, Tsen34, Tubb4b, Txndc12, Txnip, Ube2b, Ucp2, Use1, Usp2, Vamp5, Vps11, Vps51, Vwf, Wbp1l, Wbp2, Ybx1, Ypel3, Zfand6,
Zfc3h1, Zfp36l1

Down-regulated or lower (323):
RGD1565157, Ndufb8, Snrnp27, Pacc1, Mrpl27, Adipor2, Mdh2, Psmc4, Dhrs7c, Tuba1b, Podxl, Mrpl45, Rab11a, Cd74, Timm10, Card19, Stmn1, Smad5, Rxrg, Fkbp1a, Ccdc80, Inpp5a, Pkdcc, Ldhal1, Timm13,
Uqcrc2, Timm17a, Kcnt1, Cfl1, Lsm5, Wdr83os, Hdip1, Ostf1, Tcea3, Cox14, Cox5a, Tcf4, RGD1561181, Ltap1, Pdia3, Rpl10a, Pitpnb, Trim35, Ndufb7, Apln, S100a4, Psma5, Pxdn, Alas1, Sdf4,
Dlat, Anxa5, Fmc1, Dnajc15, Igfbp5, Acadm, C1qbp, Ltbp4, Coq10a, Cavin2, Myadm, Eif4a1, Tpm4, Ehd2, Ppif, Slc38a2, Ankrd9, Gadd45a, Habp4, Ccl2, Atf3, Ola1, Calm2, Atp5mc1, Sdhb,
Pnp, Vdac3, Flna, Mrpl28, Dyrk2, Mmp14, Tubb5, Tmcc2, Rheb, Alkbh3, Macrod1, Rps15, Rangrf, Cox7a2l, Cmbl, Micos10, Snx3, Mrps14, Cnn3, Bmal1, Dot1l, Col5a3, Bpgm, Plpp3, Hikeshi,
Mpc1, Ntmt1, Banf1, Fabp4, Tmem126a, Mcee, Tppp3, Popdc1, Bsg, Ak3, Rpl12, Emc2, Lamtor1, Ndufv2, Guk1, Tfrc, Coa5, Tigar, Ldha, Rpsa, Sulf2, Acta2, Uqcc2, Rab5if, Gfm1,
Pdlim1, Akr1b1, Septin2, Hspb8, Chchd3, Rabl6, Bola1, Ppa1, Ptcd3, Park7, Rps11, Cdv3l1, Itgb1bp2, Hspe1, Vim, Strn4, Mtus1, Trak1, Akt1, Acta1, Nexn, Rbm18, Nid2, Mcrip2, Pgk1,
Il2rg, Plxnd1, Sdhd, Fads3, Zeb1, Cox17, Alas2, Psma4, Mgat3, Eef1b2, Ugp2, Smim7, Fhl2, Tnfrsf12a, Nrep, Samm50, Ran, Psmb10, Pmm2, Bpnt1, Hspb6, Ywhah, Hspa4, Eln, Ldhb,
Mrpl17, Sh3bgr, Selenof, Pdcd6, Mrpl30, Ngdn, Irf7, Sod2, Slc25a4, Rbbp7, Pcolce, Cycs, Timm21, Hk1, Lamb1, Rnpep, Ibsp, Tomm22, Ccn2, Col4a5, Rhoc, Rbis, Mrps23, Wdr1, Actl6a,
Rpl39, Fahd2a, Coq3, Tagln2, Eef2, Depp1, Atp5po, Raly, Iqsec2, Rps6, Fbxw5, RT1-Da, Hspa8, Ndufa5, Cav1, Jtb, Ptpn11, Rpl23, Mrps16, Mrps18a, Kdelr2, Adamts1, Hacd1, Apoo, Ndufa10l1,
Hopx, Araf, Hccs, Csde1, Capg, Enpep, Fos, Wsb2, Tie1, Lrpprc, Psmc2, Psmb3, Pklr, Myl3, Acot13, Cdc5l, Pccb, Pgam1, Timm23, Vdac2, Mtfp1, Ndufb10, Lum, Slain2, Ptgis,
Dhrs11, Odc1, Col4a1, Tmem256, Rps3a, Tsc22d1, Col6a3, Atp5mf, Snapin, Sdcbp, Tpm1, Phb2, Pcca, Dmac2, Acy1, Sparc, Ddx1, Arid2, Plpp7, Mrpl41, Anxa1, Uqcrh, Rpl10, Ndufb5, Spink8,
C18h18orf32, Ndufaf8, Dusp3, Ifit2, Mrpl15, Dnpep, Psme1, Mtx2, Rps17, G0s2, Fez2, Pla2g5, Sert1, Atp5pb, Npc2, Sub1, LOC100910973, Cox7b, RT1-DMb, Vegfb, Rps19, Mrpl11, Mmp15, Egln3, Bola3,
Phpt1, Babam2, Psmc1, Tbca, Fblim1, Ccng1, Btg2, Vegfa, Ehd4, Cavin3, Pcsk6, Xirp1, Timm8a1, Bckdhb, Nme2, Col6a1, Mrpl42, Cstb, Lmcd1, Prph, Abra, Tmem134, Bag1
